Gene list: KE-89-TF43_10uM
Species: Homo sapiens
Database: Harmonizome dataset NIBR DRUG-seq U2OS MoA Box Gene Expression Profiles
Description: Dose=10uM, 6-((3S,4S)-4-Methyl-1-(pyrimidin-2-ylmethyl)pyrrolidin-3-yl)-1-(tetrahydro-2H-pyran-4-yl)-1,5-dihydro-4H-pyrazolo(3,4-d)pyrimidin-4-one, PDE9A gene inhibitor targeting PDE9A (Novartis, 135564558)
Link: https://pubchem.ncbi.nlm.nih.gov/compound/135564558
Set type: drug perturbation
Association: gene-drug perturbation associations by differential expression of gene following drug perturbation
Measurement: gene expression by RNA-seq

Increased expression (15):
- RHOG (ras homolog family member G)
- PSMB3 (proteasome 20S subunit beta 3)
- FAU (FAU ubiquitin like and ribosomal protein S30 fusion)
- PSMA7 (proteasome 20S subunit alpha 7)
- YWHAB (tyrosine 3-monooxygenase/tryptophan 5-monooxygenase activation protein beta)
- NDUFB11 (NADH:ubiquinone oxidoreductase subunit B11)
- RNF181 (ring finger protein 181)
- RPS13 (ribosomal protein S13)
- GADD45GIP1 (GADD45G interacting protein 1)
- ATP5F1A (ATP synthase F1 subunit alpha)
- TRMT112 (tRNA methyltransferase activator subunit 11-2)
- PSMB1 (proteasome 20S subunit beta 1)
- NDUFB6 (NADH:ubiquinone oxidoreductase subunit B6)
- EIF3K (eukaryotic translation initiation factor 3 subunit K)
- PSMB4 (proteasome 20S subunit beta 4)

Decreased expression (14):
PPP2R1A PTK2 REXO2 POTEF CLU VPS72 EEF2 ATP6V0C EMC10 OS9 EEF1A2 SMTN ACTN1 LOC112694756
